Gene set: SD-6-035-A2
Species: Homo sapiens
Database: Enrichr library LINCS L1000 Chem Pert Consensus Sigs
Set type: genes differentially expressed after treatment with a drug or compound
Resource: https://maayanlab.cloud/sigcom-lincs/#/Download

Up-regulated or higher (245):
ORM1, EREG, ITGB3BP, G3BP1, GNG11, NCKAP1, PLOD2, CASP2, F5, PRAME, NRN1, IDI1, PPARG, PPL, CTSW, MXRA7, SCD, STIMATE, FABP1, ASS1, SFRP1, IFITM3, NSDHL, ACTR2, MAGEA6,
LHFPL6, DCPH1, TIMP1, S100A8, SEC62, SLC27A2, CRYBG1, CAV1, ACTR6, ITIH3, INVS, GPNMB, NPY1R, GCH1, CYP51A1, PTX3, HSD17B6, PLAAT4, SERPINE2, MGP, NUP85, ZBTB16, RRM2, TRIM2, OPHN1,
COX7A1, VTN, HNRNPF, KANK1, SERPINA3, PRR15L, SCGB1D2, RNF128, HOPX, KRT23, CLU, CST1, ADCY1, PRRG1, PCOLCE2, GABRP, PLAAT3, KCNQ2, WEE1, RGS16, AGT, MT1X, CRISP3, MSMO1, OAS3,
ST6GAL1, LAMP5, HS2ST1, S100A7, ID4, FDFT1, RHOB, ENAH, SCGB2A2, TRIM14, KRT13, JMJD6, ELMO2, P2RX5, CEACAM1, IGFBP2, ELF1, HOXC10, PLA1A, S100A9, WASF1, TGFBR2, HSBP1, GRIA2, MPZL2,
DBI, TENT5C, C3, TBC1D9B, IFITM2, LY6E, MMP7, TLN1, PPP1R1A, CCL20, RBM34, SORBS2, ADM, CFH, CCL21, PCLO, FGB, SYT1, SCD5, OGFOD1, SQLE, PEBP1, ESRP1, FGFR2, EFEMP1,
ACOX2, CTSZ, NNMT, HPGD, APOD, CTNNB1, GREM1, SLC19A2, APOA1, SLC30A1, UBA1, HIP1, AGTR1, TGFBR3, CRYM, IGFBP5, CNN3, CEACAM5, PTCH1, SERPINF1, CA12, SPINK1, LGALS1, HOXC6, SLC3A1,
UBE2G2, MT1HL1, RSL24D1, FASN, TFPI, CRIP1, ADCY9, PAX5, GATM, ELANE, ISG20, WWP1, C1S, PDZK1, RCN1, CPB1, LMO2, GALNT11, MT1E, PPP1R16B, TSPAN12, RRS1, UBL5, KRT20, SPINK2,
DCN, STAR, MS4A1, PSAT1, CCL19, SSBP1, MYO6, MAGEA3, AOX1, FHL1, CLIC4, PWP1, SRC, SERPING1, APOH, EMP2, DSP, RAB11A, ACE2, NT5E, MYH11, SERPINA5, POLR2K, SLC39A14, NOL8,
TMED3, CNN1, UNG, WNT5A, PDLIM3, CALD1, TOR1B, GSTA1, ATP5PD, ELP1, SNRPD2, CFB, FGG, ZDHHC6, KRT15, PPP1R3C, CFD, ADH1B, IPO13, CXADR, RPS26, DHCR24, TMEM47, STC1, MMP9,
CD200, TXNDC9, EPHX1, RPF1, OLFM1, SCGB2A1, YWHAB, TNFRSF11B, C7, CEACAM6, GSTO1, MT1H, MT1G, INSM1, STOM, CDR2, MPO, BEX1, MFGE8, BRD7

Down-regulated or lower (247):
ABCG1, ABHD3, ACOT9, ACP6, ADA2, ADAM10, ADAP2, AHCYL2, AIF1, AK1, ALCAM, ALDH3B2, ALOX15B, ALOX5, AMPD3, ANO1, ANOS1, ANPEP, ANXA11, ANXA3, AQP9, ARMCX5, ARMCX6, ATF3, ATG4A,
ATP7A, ATP8A1, BAD, BCL3, BEX3, BLVRB, BMP2, BTBD3, BTG2, BTK, C1QA, C1QTNF3, C5AR1, CA2, CADM1, CAPNS1, CAPRIN2, CCNB1, CCR5, CD14, CD163, CD1E, CD300A, CD4, CD53,
CD55, CD86, CD93, CDA, CDC20, CDH6, CDK5RAP3, CELF2, CHI3L1, CHODL, CHST15, CLEC4A, CLEC7A, CLGN, CLIC5, CNPY3, COL9A2, COPS7A, CREB1, CSF2RB, CSF3R, CTNND1, CX3CR1, DAPK1, DDIT4,
DENND1B, DENND3, DNAJB6, DYNC1LI2, EFNB2, EGR2, EPHB2, EPYC, FABP5, FABP7, FAM13A, FAR2, FBN2, FCGBP, FCGR2A, FCGR3B, FCGRT, FGFR1, FGR, FOXN3, FPR1, FUT8, FZD6, GAB2, GALNT3,
GALNT6, GAS7, GNB2, GPR65, GPX3, HBB, HCLS1, HLA-DQA1, HMBS, HMOX1, HSPA6, HSPA8, ID1, IFNAR1, IFNAR2, IFRD2, IGSF6, IL33R, IMPA2, INAVA, IRS2, ITGA3, ITGAM, ITGAX, KDM5D,
KLF5, KLK11, LDOC1, LIF, LILRA2, LMNA, LOXL2, LPAR6, LTA4H, LYPD1, MAGEA4, MAP4K4, MARCKSL1, MBOAT2, MBOAT7, MCOLN1, ME3, MICALL1, MNDA, MS4A6A, MSLN, MTMR11, MUC16, MUC5B, MYO1F,
MYOF, NBL1, NBPF10, NCF2, NCOR2, NES, NLRP2, NMU, NPL, NR2F1, NR4A2, NRP1, NSD2, NXN, OGFRL1, OLFML2A, P2RY13, PADI2, PDLIM4, PDZD2, PER3, PFKM, PGGHG, PGLS, PHGDH,
PLAC8, PLAUR, PLBD1, PLEKHB1, PLEKHM1, PLSCR3, PNMA2, PPM1F, PPP1R14B, PRKCA, PSMD10, PTPRE, PTPRN2, QKI, RAPGEF2, RCBTB2, RELB, RHOF, RIMS3, RNASE1, RNASET2, RTN1, S100A12, SCGB1A1, SELENBP1,
SELENOP, SEMA3C, SH3TC1, SIK1, SIRT3, SLC12A7, SLC15A2, SLC22A4, SLC23A2, SLC25A14, SLC2A1, SLC2A5, SLC7A11, SLC7A7, SLN, SNX7, SPATS2L, SPINT2, SPON1, SST, STAB1, TAX1BP3, TCN1, TENT4A, TGFB3,
TGFBI, TLR1, TLR4, TM9SF3, TMEM164, TMEM176B, TNFAIP2, TNFRSF10B, TNFRSF1A, TOX, TRAF3, TREM1, TREM2, TSPAN8, UBR4, UCHL1, UCP2, UGT2B17, VASH1, VNN2, ZNF266, ZNF711
